BRD2492+BRD3308
Homo sapiens, Enrichr library LINCS L1000 Chem Pert Consensus Sigs

Set type: genes differentially expressed after treatment with a drug or compound
Resource: https://maayanlab.cloud/sigcom-lincs/#/Download

Up-regulated or higher (246):
TBC1D2B, GNG11, KRCC1, SQOR, CDCA4, APLP2, CCL19, HES1, LY75, GBP2, HMOX1, CAMKK2, SYNE1, CPVL, SLC26A2, MFAP4, HERPUD1, CD1A, ABCD3, BANK1, JADE2, FEZ1, GNA15, MPP1, CENPE,
DAAM2, AHSG, ELK3, SERTAD2, PSAP, MAVS, ADIRF, TSC22D1, GIMAP4, ZW10, C5, CADM1, ENPP2, CCR5, CPA3, NLGN4X, MAP3K5, PID1, EDEM1, KCNE4, NLRP2, LEF1, PPFIBP2, IMPA2, STXBP1,
BTN3A3, CLEC7A, LY6E, TOB1, ZNF423, APOBEC3G, PSME1, TUFT1, DSG2, ATP1B1, KIT, PAK6, PRTN3, ELANE, SERPINI1, KRT7, F2RL1, PKP1, TARP, C7, MCTP1, IDO1, LBH, GRK5, TIMP3,
NADK, RIPK4, CPD, EPHA3, SERPINA1, ATP11B, DHRS2, ITGA4, PSMB9, HLA-DMA, LACTB2, SNAP23, KRT24, ITM2A, BPGM, ITK, ADGRE1, GABRP, OAT, TMSB15A, CD1B, NDRG1, CLEC2B, PERP, PHACTR2,
SRD5A1, SPINT2, CD48, ABHD6, RFC2, ABHD4, AKAP7, SERPINE2, CSTA, GEM, VNN1, PSMB8, BTN3A1, NEDD9, P3H2, TIMM22, TCTA, TGFA, APOBEC3A, TBX2, ADAMTS1, PMM2, AIM2, CD2, SULT1C2,
BMP2, GIMAP6, SETD1B, CPB1, PIR, GPC3, NUDT4, COMP, GRB7, EFHD1, RGS4, GLIPR1, JAG1, TCFL5, DAPK1, NAV3, KLHL21, ZMIZ1, IFITM1, DSP, ADAM10, B4GALT5, TMBIM1, SLC35A3, BIRC3,
RGS13, THBD, MYOF, LTBP1, LBP, ADA, FAM3C, ERAP2, NTS, APOL1, PRKCD, NFE2L3, CLU, LGR4, BZW2, KAZN, STAT5B, LPXN, TRIB2, ATP10D, WT1, IGFBP1, HLA-DQB1, CX3CR1, SNRPB,
FBN1, CIAO3, CAV1, BST1, CCDC85B, ID4, DLK1, PLEKHF1, ADGRG2, TLR4, RAB21, CDH11, AKR1C3, CITED2, STAT3, RRAS, RECK, SERPINB2, PAWR, TM4SF1, GATA6, CD320, PLPP3, CDKN2C, GZMA,
FGFR1, GC, PODXL, IL7R, ZNF451, STK17A, GIMAP5, DNTT, F2R, SERINC5, GPX3, APOA2, KIF20A, ABCG2, DNAJA3, S100A8, FNDC3B, CD247, ST3GAL5, PDGFRA, EZR, SLC3A1, STAR, CCN3, FYB1,
LAPTM4B, NSFL1C, ATP13A3, DKK1, SVIL, RASGRP1, CD1E, SERPINB9, RIN2, CCL2, TFEC, RTN1, CAV2, DDR2, ID1, BCAR3, ERAP1, TPD52L1, SDHD, HOXA5, PPARG

Down-regulated or lower (245):
A2M, AACS, ACAT2, ACD, ACTB, ACYP2, ADI1, AGPAT5, AHCY, AKIRIN1, ALCAM, ALDH7A1, AOC1, ARHGEF7, ARL6IP1, ARMCX1, ARMCX2, ARMCX3, ARPC4, ASS1, ATP1A2, ATP2A2, ATP5F1D, ATP5F1E, ATP5PD,
AXIN1, BASP1, BID, C3, CACNA1D, CANT1, CAP2, CASP2, CBLB, CCDC86, CCND2, CCP110, CDC45, CDK2AP1, CELSR2, CENPT, CFB, CHEK2, CHL1, CKAP2, CNN1, COL9A2, COPS7A, CORO1B, COX7B,
COX7C, CRABP2, CRIP1, CRK, CRYBG1, CSNK1D, CTNND1, CTTN, CUX2, CXCL12, CXCL14, DBI, DCLK1, DDX11, DENND5A, DEPTOR, DES, DNM1L, DYNLT3, EIF2S3, EIF5, EIF5A, ERGIC2, ESR1, FABP5,
FAM162A, FHL1, FSTL1, FZD3, GGH, GNAS, GNG5, GOLGA8A, GOLT1B, GPATCH2, GPC4, GPM6B, GREB1, GREM1, GTF3A, HMBOX1, HNRNPL, HOXC10, HSP90AA1, HSPH1, IFI6, IFRD2, IL17RB, IQCK, IRAK1,
ISOC1, JPT1, KIF14, KIF1A, KLK11, KPNA3, KRT23, KYNU, LAMP1, LDB3, LGALS1, LIPT1, LPAR2, LSM12, LSM5, LXN, LYPLA1, MAB21L2, MACF1, MAP4K4, MAPK13, MATN2, MCM2, MCM5, MGLL,
MIA2, MINK1, MMD, MRPL13, MRPL15, MSMO1, MT1F, MYBPC1, MYL6B, NDUFAB1, NEBL, NEFH, NEK3, NELFCD, NFIB, NFIL3, NME5, NOAZFP, NOL4, NPRL2, NUP210, NUP85, NXN, OLFM1, ORC1,
OXTR, PARP2, PCP4, PDLIM5, PEG10, PIEZO2, PIGB, PKM, PLCB4, PLK1, PLXNC1, POGLUT1, POGLUT2, POLD3, PON2, PPM1H, PPP2R3A, PRPF4, PTPRO, PUF60, PYCARD, RAD23B, RAP1GAP2, RAP2A, RBFOX1,
RBM34, RBM5, REEP1, REEP5, RFTN1, RND3, RNF7, RPS27L, RSRC1, RTN2, RXYLT1, S100A6, SATB2, SCD, SCNN1A, SCUBE2, SEC61G, SERPINF1, SH3BGR, SLC12A2, SLC39A8, SLC43A3, SLC75A1, SLIRP, SMC3,
SMYD2, SNRNP70, SPATS2L, SPOCK1, STX16, STXBP2, SULF1, SULT1A1, TARBP1, TBC1D9B, TIMM9, TMEM176A, TMEM223, TMEM255A, TNNI1, TNNT1, TPD52, TPM4, TRPS1, TUBA4A, TUBB2B, TXN, TXNDC9, TYMS, TYROBP,
TYRP1, UBE2E1, UBE2E3, UCHL3, UCP2, UGCG, UQCRQ, USP13, USP6NL, VBP1, WASL, WDR6, WSB1, XPO7, YTHDF1, ZIC1, ZNF281, ZNF512B, ZWILCH, ZYX
